wortmannin GSE48652 mcf7:272
Homo sapiens, Enrichr library MCF7 Perturbations from GEO

Study: GSE48652
Set type: genes differentially expressed in MCF7 cells after a perturbation
Resource: http://www.ncbi.nlm.nih.gov/geo/

Up-regulated or higher (296):
RPL7, BRK1, IGFBP4, RPS6, RPS27A, H2AX, GNS, PRPF8, UQCRHL, THEM6, SLIRP, PRPF3, COX8A, H2AC18, SQSTM1, MGP, RPLP1, MYL6, ATP5F1C, RPL17, FIS1, C12orf57, AGR2, YWHAB, MYL12B,
EIF3H, DYNLT1, RPL21P28, PSMD6, SNHG8, RPL13AP6, RPS29, CHCHD2, AKR1C3, MMADHC, CLPTM1, TRIM37, EFHD1, TAGLN2, LSM3, TOP2B, CAP1, CDC42BPB, RPL27, ETFA, RPL37A, GABARAPL2, RPL19, S100P, EDF1,
NRIP1, H3-5, H2BC12, KRT8, KPNA6, AP2S1, COX6A1, NDUFS4, CDIPT, SSBP1, NDUFC1, RPSA, SOD1, TXNIP, TUFM, IMMT, RPL13AP20, RPL12, CLIC1, RPS3A, RPLP0, NDUFA13, COX7A2L, DPM1, YTHDF2,
ERGIC3, RPL24, ANP32B, CAV1, WAC, RPL41, APMAP, ADCY1, TUFT1, TACSTD2, ZFAS1, TMEM219, NME1-NME2, GPX4, PPM1D, GATA3, DSTN, TMEM147, FAU, BLOC1S1, CANT1, HSPA8, EEF1D, PPA1, EIF3G,
JTB, ENY2, ZMAT3, RPL6, NDUFV2, BRI3, IFT38, MRPL51, ATP6V1D, SURF1, HSP90AB1, RPS9, H2BC21, RPL27A, COX5A, HINT1, PPDPF, EEF1G, ATP5PO, LDOC1, RHOC, TMBIM6, MDH1, EIF3D, STARD10,
SDHB, SLC35B1, SRP9, DYNLL1, SPCS1, SPTSSB, RPA3, ACTB, UBB, HMGN1, ITM2B, PSMD14, TSEN34, PRDX5, EMC3, ATP5PB, SFT2D1, CA2, DAD1, FLJ43681, VDAC1, RPL13AP3, SKIC8, RPS18, STARD7,
MDH2, CDC25B, ALDOA, RPS10, PTMS, SNHG7, CITED2, PSMB5, ATRAID, CRIP2, BTF3, GRN, SF3B5, UQCRFS1, BCL2L1, COXFA4, LITAF, TMEM109, PACS1, EIF3F, ATP5F1A, PSMD7, UQCRQ, TSG101, MRPS24,
MALSU1, UCP2, DKK1, UBC, RAN, RPL13AP5, TFF1, ILF2, MKRN1, IGBP1, FTL, RPL10A, XBP1, CST3, TOMM7, AP1S1, LAPTM4B, SARS1, EEF1A1, ALCAM, PFDN5, RPS12, APOD, EPCAM, HNRNPA1P33,
CTSD, ATP6V1G1, ATP6V0E1, RPL11, RPS2, TECR, IFITM3, BCAP31, H2AJ, CSNK2B, DBI, RPS17, SET, NFKBIA, OSER1, EPB41L4A-AS1, TRAPPC4, STUB1, RPL39, SURF4, NDUFS5, ATP5F1E, RPS3, DDT, RPS11,
TBCA, POLE3, TKT, IARS2, RAC1, HIGD1A, NHSL3, GDF15, CIRBP, GTF2A2, PGD, SLC25A5, TMEM54, PHPT1, GSTK1, SOX3, PSMA5, ITGAV, EIF4A3, RNASEK, TMED3, TBX2, YPEL3, H2AC6, SARAF,
TM9SF2, HSPA1B, LAMTOR1, TPD52L1, MT2A, APEX1, COX5B, MTCH1, RPL26, LY6E, RPL13A, NDUFB2, H2AC19, KRT80, TRMT5, MRFAP1, H1-10, BEX3, SNHG32, TMED10P1, RPL15, NHP2, DDX21, EIF3L, RPS5,
RPL36, NDUFAB1, KRT19, CKS1B, RPL21, PTTG1IP, SIVA1, RPL22, PSME1, DCAF7, PSME2, LAMTOR4, MAL2, PEX11B, RPS26, GRINA, HSPA1A, FBP1, BUD31, RPS27, INO80E

Down-regulated or lower (304):
RNU6-15P, UQCRBP1, INPPL1, AOC4P, HPRT1, RPL7L1, UBE2M, ASPSCR1, NDUFS8, PNPT1, ZDHHC8, COX6C, NUBPL, ZNF876P, HMGCS1, HDDC2, HSD17B7, ATP5MF, AURKAIP1, PTPN1, ECHDC2, ATIC, SPDYE8, RPS15A, FKTN,
NLRP8, LILRB1, ACTG1, DNMT1, BLZF1, RACK1, P4HB, CERS2, ANXA2P2, MAGT1, BASP1, TOB1, MLPH, IL18, PABPC4, INIP, PPP4C, XTBD1, GLRX5, LRRC37BP1, DYNC1LI2, H3-3A, LDLR, ATP6AP1, OGA,
KANSL3, EEF2, CCNI, DHCR7, KCNH6, TOMM40, WASHC1, TPD52L2, BMS1P1, CDC37, KPNB1, SNRPG, ALKBH5, PSMC1, ITPR3, EIF3B, DNAJB11, SCUBE2, AKT1, GAPDH, CRABP2, RAB11A, LEPROT, EIF4A2, RPS6KB1,
CCR6, SF3B4, FLOT2, XPNPEP3, ZNF148, SUZ12, PSAP, RPS25, TCAF1, PSMA4, YWHAZ, CUEDC1, RRP7BP, OCIAD1, HMGCR, SPOP, HMG20B, EVL, TIMP1, STC2, PPA2, ACLY, TP53I13, TMEM256, SUMO3,
HNRNPA2B1, EIF3E, SRSF1, NOP53, RBM14, SLC7A5P2, RCC2, CAPZA2, SDF2L1, S100A11, SLC29A2, PAXIP1-DT, LOC729603, PPP2R1A, SDHAF2, RNU6-1, TDG, EPN1, BCYRN1, ALPP, SRSF5, IFI6, TMA7, KHDRBS1, CHD8,
OAZ1, LRRC74BNL, RAB5B, RPS14, TRAM1, ATXN2, RN7SL1, ARL16, UBAP2L, POFUT1, RAMP2-AS1, NCOA4, RPS19, PPP2R5E, WDR59, SRRM2, PRXL2A, NUCKS1, SMIM14, AARS1, SPINT2, AHR, SHCBP1, PCNT, SGSM2,
ZNF738, H3P6, DAPP1, SLX4IP, LINC01018, GLUD1, SQLE, C2orf69, GABPB2, TXN, ZNF14, CARM1, KLK11, PRR14, CFAP418, MCMDC2, NBDY, ZNF430, NME1, ATF5, SEC61A1, AIRE, LAMA5, LOC613037, VMP1,
PIK3R2, SRRT, HEATR6, RASSF7, CCND1, RPP21, SLC25A39, EIF1, AGO2, RPS20, ROCK2, CALM3, RING1, DNAJC28, PDCD7, SRGAP1, S100A6, TMEM267, RPL18A, GOLGA6L6, RNA28S5, NBPF9, BRD2, PCBP2, NPEPL1,
ARHGAP33, RNA18S5, WDR6, STIP1, RPSAP9, NPC2, RNF115, PIEZO1, NDUFA1, SCD, RAB10, FOXA1, VMA21, ITPK1-AS1, TMEM258, LILRB3, ZNF674, SLC38A1, SRSF6, ALDH9A1, ZNF786, ORC6, JMJD8, HNRNPD, SH3GLB2,
USP49, TUBA1A, NELFCD, RAB7A, IRX3, TMSB10, BNIP3, PFN1, GJC1, UPK3BL1, CDH1, SLC25A51, CDAN1, CDK2AP1, CIB1, EIF4A1, CDK5RAP3, RANGAP1, PDE4C, TFF3, HSP90B1, CREB1, SLC71A3P, XPO1, RPN1,
SLC16A12, MRFAP1L1, IL10, ZNF652, DMC1, LAIR1, POTEF, HIGD2A, FNBP4, EEF1A2, FARSB, F2R, NRDE2, STX16, TRRAP, CADM1, S100A10, MAP3K1, PSMB4, NHERF1, MCM8, CEBPB, ITIH5, NPIPB5, EMD,
SLC44A4, PCBP1, KRTCAP2, ZFP36, DTWD2, AKR1D1, ZNF486, SRSF4, ST6GALNAC2, IGFBP5, QARS, C21orf58, NPIPB3, FDPS, BTBD2, FAM177A1, SRRM1, PCLAF, SYTL2, SNHG6, GNL2, FASN, NDUFB8, PRR13, HDAC1,
SEPTIN9, H4C3, DDX5, RPL23
